Organism: Homo sapiens
Source: Enrichr library LINCS L1000 Chem Pert
Set type: genes differentially expressed after treatment with a drug or compound
Resource: https://clue.io/

Up-regulated or higher (35):
ITGA2, DYNC2LI1, KRT4, C2CD5, APBB2, CRLF2, JUN, CPA4, COL8A2, GPRASP3, DNAH9, SNCA, RBM15B, CROCC, PTK2B, PAX4, UBE2C, MNAT1, NUBP2, AASS, ADCY2, CEP76, PLCE1, GRID2, ADH5,
CASKIN2, EPOR, ASRGL1, CLCNKB, CYP2W1, DRD2, STXBP2, RRP8, MAIP1, CPD

Down-regulated or lower (13):
- APRT (adenine phosphoribosyltransferase)
- ASAP3 (ArfGAP with SH3 domain, ankyrin repeat and PH domain 3)
- CACNB1 (calcium voltage-gated channel auxiliary subunit beta 1)
- CCDC33 (coiled-coil domain containing 33)
- CCDC40 (coiled-coil domain 40 molecular ruler complex subunit)
- CCL5 (C-C motif chemokine ligand 5)
- CLINT1 (clathrin interactor 1)
- CYLD (CYLD lysine 63 deubiquitinase)
- DCAF6 (DDB1 and CUL4 associated factor 6)
- DSG2 (desmoglein 2)
- HCN2 (hyperpolarization activated cyclic nucleotide gated potassium and sodium channel 2)
- HSPA13 (heat shock protein family A (Hsp70) member 13)
- KCNK7 (potassium two pore domain channel subfamily K member 7)

Gene set: CPC006 PC3 24H-erastin-4.8
